Palonosetron
Homo sapiens, Harmonizome dataset DeepCoverMOA Drug Mechanisms of Action

Link: https://pubchem.ncbi.nlm.nih.gov/compound/6337614
Set type: drug perturbation
Association: gene-small molecule associations by differential expression of gene following small molecule perturbation
Measurement: protein expression by mass spectrometry

High expression (100):
- NR1D2 (nuclear receptor subfamily 1 group D member 2)
- ZNF175 (zinc finger protein 175)
- ZSWIM9 (zinc finger SWIM-type containing 9)
- RUSC2 (RUN and SH3 domain containing 2)
- MAP3K11 (mitogen-activated protein kinase kinase kinase 11)
- TMEM9 (transmembrane protein 9)
- RALGAPB (Ral GTPase activating protein non-catalytic subunit beta)
- NR4A1 (nuclear receptor subfamily 4 group A member 1)
- TSPAN3 (tetraspanin 3)
- DESI2 (desumoylating isopeptidase 2)
- ADAR (adenosine deaminase RNA specific)
- ANKRD36C (ankyrin repeat domain 36C)
- TTC14 (tetratricopeptide repeat domain 14)
- DOCK4 (dedicator of cytokinesis 4)
- KANK3 (KN motif and ankyrin repeat domains 3)
- KIAA0513 (KIAA0513)
- GLI2 (GLI family zinc finger 2)
- CC2D2A (coiled-coil and C2 domain containing 2A)
- CIC (capicua transcriptional repressor)
- RIOX1 (ribosomal oxygenase 1)
- GPD1 (glycerol-3-phosphate dehydrogenase 1)
- ZNF777 (zinc finger protein 777)
- KMT5B (lysine methyltransferase 5B)
- EIF4EBP2 (eukaryotic translation initiation factor 4E binding protein 2)
- TP53 (tumor protein p53)
- CFAP410 (cilia and flagella associated protein 410)
- POLH (DNA polymerase eta)
- THBS2 (thrombospondin 2)
- TMTC2 (transmembrane O-mannosyltransferase targeting cadherins 2)
- GREB1 (growth regulating estrogen receptor binding 1)
- DUSP6 (dual specificity phosphatase 6)
- MSH5 (mutS homolog 5)
- GAS2L3 (growth arrest specific 2 like 3)
- SMO (smoothened, frizzled class receptor)
- LTBP1 (latent transforming growth factor beta binding protein 1)
- ELAPOR2 (endosome-lysosome associated apoptosis and autophagy regulator family member 2)
- ZBTB45 (zinc finger and BTB domain containing 45)
- COQ2 (coenzyme Q2, polyprenyltransferase)
- KAT5 (lysine acetyltransferase 5)
- DHRS2 (dehydrogenase/reductase 2)
- WEE1 (WEE1 G2 checkpoint kinase)
- CCDC9B (coiled-coil domain containing 9B)
- ABCB1 (ATP binding cassette subfamily B member 1)
- AUNIP (aurora kinase A and ninein interacting protein)
- RNF130 (ring finger protein 130)
- SARDH (sarcosine dehydrogenase)
- PIMREG (PICALM interacting mitotic regulator)
- CACNB3 (calcium voltage-gated channel auxiliary subunit beta 3)
- KLHL29 (kelch like family member 29)
- CREB3L2 (cAMP responsive element binding protein 3 like 2)
- ZNF823 (zinc finger protein 823)
- MPV17L2 (MPV17 mitochondrial inner membrane protein like 2)
- SH2D3A (SH2 domain containing 3A)
- VPS37C (VPS37C subunit of ESCRT-I)
- JDP2 (Jun dimerization protein 2)
- IQCB1 (IQ motif containing B1)
- TMEM68 (transmembrane protein 68)
- SEL1L3 (SEL1L family member 3)
- CCDC158 (coiled-coil domain containing 158)
- FBXO31 (F-box protein 31)
- LZTS1 (leucine zipper tumor suppressor 1)
- SYN1 (synapsin I)
- TBX3 (T-box transcription factor 3)
- ADAM19 (ADAM metallopeptidase domain 19)
- CTNND2 (catenin delta 2)
- PHLDA3 (pleckstrin homology like domain family A member 3)
- FBXW8 (F-box and WD repeat domain containing 8)
- CCNI (cyclin I)
- KRIT1 (KRIT1 ankyrin repeat containing)
- COPRS (coordinator of PRMT5 and differentiation stimulator)
- TRIB3 (tribbles pseudokinase 3)
- SIPA1L2 (signal induced proliferation associated 1 like 2)
- ADCY9 (adenylate cyclase 9)
- SULF2 (sulfatase 2)
- ADGRG6 (adhesion G protein-coupled receptor G6)
- LYRM1 (LYR motif containing 1)
- FAN1 (FANCD2 and FANCI associated nuclease 1)
- NR4A2 (nuclear receptor subfamily 4 group A member 2)
- TNS4 (tensin 4)
- HYLS1 (HYLS1 centriolar and ciliogenesis associated)
- SGO1 (shugoshin 1)
- FAM161A (FAM161 centrosomal protein A)
- CISD3 (CDGSH iron sulfur domain 3)
- ZNF136 (zinc finger protein 136)
- ARL13B (ARF like GTPase 13B)
- PRIMPOL (primase and DNA directed polymerase)
- NFYA (nuclear transcription factor Y subunit alpha)
- IQGAP2 (IQ motif containing GTPase activating protein 2)
- CDKAL1 (CDKAL1 threonylcarbamoyladenosine tRNA methylthiotransferase)
- ZRANB1 (zinc finger RANBP2-type containing 1)
- POLR1D (RNA polymerase I and III subunit D)
- H3C1 (H3 clustered histone 1)
- NTN1 (netrin 1)
- DUSP7 (dual specificity phosphatase 7)
- PEG10 (paternally expressed 10)
- CYB5D2 (cytochrome b5 domain containing 2)
- HSBP1 (heat shock factor binding protein 1)
- B4GALT1 (beta-1,4-galactosyltransferase 1)
- AMZ2 (archaelysin family metallopeptidase 2)
- CENPT (centromere protein T)

Low expression (97):
KHK PIP IFRD1 FGFBP1 DUSP5 FBXL8 MSL3B SPATA7 TNFRSF21 COL17A1 TMBIM6 MELTF RHOF CLSTN3 PPT1 NAAA ID1 ATXN7L3 MRPL52 GIGYF1 DIPK1A PTBP1 RABEP2 MAPKBP1 DNAH14
ZNF511 HIVEP2 CENPH YIF1A HMOX1 MIGA2 ESAM LIPA MRPL30 FEM1A SLC20A1 HMGCR SLC29A2 TRMT2B TACSTD2 C6orf62 RNF170 IGFBP6 ALG10B PPP1R11 KCNAB2 PLAUR SH3BP5L SMG9 CCNQ
HLA-C HLA-B ZDHHC21 NLGN2 MRPL34 PRUNE2 GATC GPRC5A ZNF77 PRSS8 LGALS3BP MMP14 ADGRG1 HMGCS1 ZC3H12C TMEM62 TNFRSF12A MRPL13 DNLZ TMEM192 SDF2 SDC4 CLN5 HLA-A UGCG
MT-ND1 TAF9B CYP51A1 ACSL6 MRPL57 PLAU MSMO1 CCND3 NOVA2 SLC7A11 TRIM62 MT-CO1 TRIB1 SLC29A1 KPNA2 RSPRY1 HEMK1 MRPS18A DIXDC1 FOSL1 MRPL37 BEND7
